# Extensive Supporting Mitotic Cochlea GSE86204 1

Organism: Mus musculus
Source: Enrichr library RNAseq Automatic GEO Signatures Mouse
Set type: genes differentially expressed between conditions of a GEO RNA-seq study

Up-regulated or higher (250):
2610005L07Rik 9330159F19Rik Abca6 Abcg5 Abcg8 Acadl Ace Adamts19 Adgrg2 Adtrp Agap1 Ajap1 Akp3 Alas2 Aldh1a3 Amigo2 Ankrd45 Anks1b Armcx5 Ascl4 Atp10a Atp1a4 Axin2 B4galt5 Bach2
Bpifb5 Brip1 Cachd1 Cbln1 Ccdc141 Ccdc150 Ccdc80 Cdc50b Cdh2 Cdh22 Cdkn1a Cdr2 Cdx1 Cemip2 Chrm2 Clec14a Clec18a Clic6 Cnr1 Cpe Cpm Cryab Csrnp2 Cygb Cyp1b1
Daam1 Dact1 Dapk2 Ddi2 Dnah9 Dock11 Dpp6 Dynlt1b Dyrk3 Edar Eddm13 Elf5 Espl1 Esr1 Etv4 Fat3 Fbxw10 Fgf4 Fkbp5 Fmo2 Fndc1 Frzb Fut2 Gabra2 Gabrg3
Gal3st4 Glns-ps1 Glul Gm10654 Gm11448 Gm11736 GM17732 Gm20521 Gm21748 GM21860 Gm4353 Gm5909 Gm6166 Gpc6 Gpld1 Gpr55 Greb1 Heyl Hmga1 Hmgcs2 Hspb2 Hunk Ido2 Igfbpl1 Igfn1
Il17rd Il1r1 Il33 Ism1 Itga9 Itgav Itih6 Ivl Jag1 Jhy Kcng1 Kcng3 Kcnip4 Kcnq5 Kitl Klf10 Klf9 Klhl5 Klk4 Kpna2 Lama1 Lancl3 Lce6a Nrl Lcn2 Lgr5
Lgr6 Loxl4 Lypd1 Lypd6b Mab21l1 Mamdc2 Map3k6 Mas1 Mfsd2a Mx1 Myh11 Mylk2 Myot Ndufs5 Nfkbia Ngfr Nhs Nkd1 Nr4a1 Nrxn3 Ntmt2 Nudt4 Ogfrl1 Olfm5 Otol1
Pcdh8 Pdlim5 Pdp1 Peg3 Pex5l Pgm2l1 Phf24 Pla2g7 Plagl1 Plat Plekha1 Pnma8c Popdc3 Pou3f1 Prcd Prodh Prss56 Ptk7 Ptprt Rasgef1a Rbms1 Rbpj-ps3 Rel Rmdn2 Robo1
Ror2 Rpl15-ps2 Rpl15-ps6 Rpl29 Rpl34 Rps2 Runx1 S100a4 Sack1a Scn3a Scrn1 Sema3d Sema3g Sema4f Septin4 Sp5 Sgk1 Shisa2 Shisa6 Shisal1 Sinhcaf Slc10a6 Slc16a10 Slc16a11 Slc1a4
Slc38a4 Slc41a2 Slc4a11 Slc5a1 Slit1 Snhg16 Sorcs1 Sp6 Spata31f3 Spink10 Spo11 Spock2 Spred2 Sstr1 St6galnac2 St8sia1 St8sia2 Stmn1 Stra6l Stx1a Sv2b Svopl Tbc1d30 Tbc1d9 Tcf4
Tenm4 Tfdp2 Tfrc Tigd4 Tmcc3 Tmem108 Tmod2 Tpd52l1 Tprg1 Trim16 Trim29 Trps1 Ttc19 Uck2 Unc5c Unc5d Utp14b Vcam1 Wipf3 Wnt11 Wnt9b Yrdc Zbed6 Znrf3

Down-regulated or lower (249):
Irag2 Slco1c1 Catspere2 Slc43a2 Slc26a4 Hsd11b2 Cntnap3 Gipc2 Stox1 Otoa Gm16589 Eva1a Them5 Plac9 Plet1 Slc25a18 Gxylt2 Tns3 Rab13 Urah Elfn1 S100a1 Ccl28 Epha5 Grhl1
Cntn4 Cox7a1 Fgf14 Penk Cavin1 G0s2 Anxa2 Agr3 Cand2 Gm43302 Eeig2 Syt1 Slc39a6 Ebi3 Meltf Adam8 Chst1 Mkx AU015836 Gcsh Mocos Clec4a3 Gng11 Ddit4l 6030498E09Rik
Tnfrsf8 Arhgap4 Rarg Ltb Asb2 Cldn14 Hes5 Chrnb4 Mall Pcsk2 Spats2l Lst1 Cpxm2 Tceal3 Sdc1 Scara5 Sstr3 Tuba1a Bricd5 Kcnj16 Lars2 Aldh4a1 Olfml1 Cald1 Gstt1
Tmem267 Ecel1 Gng4 Matn1 Acp5 Dbi Wdr86 Pxylp1 Cd52 Carhsp1 Nrp2 Aard Ocm Plxnc1 Pcolce2 Chrna3 Marchf4 Ddr2 Ehd2 Scin Zc3h12d Col13a1 Pcbd2 Trim5 Klhl14
GM21967 Gria1 Trdn Prnd Cd72 Rsph1 Dnai1 Tgfb1i1 Cnmd Grm4 Grin2b Scly Rhov F2rl1 Itgb5 Abi3bp Map3k5 Entpd8 Ptgfr Nap1l4 Rnase2a S1pr1 Bckdhb Hexa Stum
Rasgrf1 Tyro3 Ppihl Tnnt1 Entpd3 Oxct1 Cst6 Rxfp3 Liph Tmem132c Steap3 Ucma H2bc4 Tmem254 Foxa1 Fndc7 Cdh8 Coq4 Cyp26b1 Irf4 Calhm2 Clec4a1 Rasl12 Rasl11b Cav1
Fzd8 Pipox Serpinb5 Fam184b Nfe2 Trh Ifit1 Fxyd1 Adamts9 Crabp1 B3gnt9 Slc22a3 Snorc Adgre1 S100b Htr1d Rps2-ps10 Cldn23 Clec12a Pf4 Fam107a Dnajb2 Pla2r1 Nkx3-2 Lbh
Tppp3 Lxn Tnfrsf23 Ssbp2 Bank1 Adamts15 Cntn3 Rasl10b Tnfrsf13b Upp1 Gm16531 Zfp949 Gbp10 Lefty1 Thsd4 Scpep1 GM15662 Hsd17b6 Igfbp3 Pdlim2 Tspan8 Hebp2 Adamts12 Ifi27 Klf12
Clec3b Nagk Gm5898 Siglece Hey1 Prdm12 Mettl24 Cadps2 Gsn Rab3b Osr1 Bmp2 Crhr1 Galnt10 Nrgn H2-T10 Abcc12 Zpld1 Cited1 Igf2 Tmem79 Ppp1r3c Rnase1 Lap3 Rprm
Dgkb Dync1i1 Otor Anxa5 Gcnt1 Tppp Dio2 Zic1 Itgbl1 Gpr45 Pycr1 Ifi209 Iyd Tlr3 Vkorc1 Ripk4 Fabp5 Fadd Kcns2 Upk1b Nppc Galr1 Lsp1 Adamts16

Study: GSE86204
